Organism: Homo sapiens
Source: Enrichr library LINCS L1000 Chem Pert
Set type: genes differentially expressed after treatment with a drug or compound
Resource: https://clue.io/

Up-regulated or higher (19):
ALDH3B1, AP3D1, AQP1, ARID4B, ASB4, ASRGL1, BRF2, CCKBR, CPS1-IT1, GRTP1, IFNA2, IKZF1, LIMCH1, MTCL1, NTRK2, PAGR1, POU3F2, PTK2B, TWNK

Down-regulated or lower (15):
- ACOX1 (acyl-CoA oxidase 1)
- ADGRA2 (adhesion G protein-coupled receptor A2)
- ALDH4A1 (aldehyde dehydrogenase 4 family member A1)
- ANO10 (anoctamin 10)
- APOE (apolipoprotein E)
- ARIH1 (ariadne RBR E3 ubiquitin protein ligase 1)
- ASB6 (ankyrin repeat and SOCS box containing 6)
- ATXN2L (ataxin 2 like)
- CEP72 (centrosomal protein 72)
- DNASE1L2 (deoxyribonuclease 1 like 2)
- IFT74 (intraflagellar transport 74)
- KIAA0509
- NAV2 (neuron navigator 2)
- PGGT1B (protein geranylgeranyltransferase type I subunit beta)
- PRPF40A (pre-mRNA processing factor 40A)

Set: CPC014 MCF7 6H-BRD-K22631935-10.0
